Organism: Homo sapiens
Source: Enrichr library Sciplex Drug Perturbation Signatures 2025
Set type: genes differentially expressed after treatment with a drug or compound
Resource: https://jaspar.elixir.no/

Up-regulated or higher (500):
ABCC3, ABCC5, ABHD2, ABTB2, ACSL3, ACTN4, ACVR1B, ADAM17, ADAMTS19, ADCY5, ADCY9, ADPGK, AGAP1, AHDC1, AMBRA1, ANAPC11, ANAPC5, ANKLE2, ANKRD11, ANKRD17, ANXA2, APOD, APPBP2, ARB2A, ARF4,
ARFGEF1, ARFGEF3, ARL6IP5, ARL8B, ARMH3, ARSG, ARTN, ASS1, ATG7, ATP5F1E, ATP6AP2, ATP9A, ATRNL1, ATXN1, B3GALNT1, B4GALT1, BABAM2, BARD1, BCAS1, BCAS3, BIRC6, BRD10, BSG, CA12, CACNA1D,
CAMK2D, CAND1, CANX, CAP1, CAPN1, CAPZA2, CARMIL1, CCNY, CD81, CDH15, CDIN1, CELF1, CELSR2, CERS6, CERT1, CFAP36, CFDP1, CHD1, CHERP, CHKA, CHST15, CLDN3, CLEC16A, CLIC4, CLIP1,
CLPTM1, CLSTN2, CLU, CNKSR3, CNNM4, COBL, COG5, COX6C, CPT1A, CRK, CSAD, CSNK1A1, CSRP1, CTCF, CTDSP2, CTSB, CTSD, CUL3, CUTA, CUX1, CYP1B1, DEPTOR, DFFA, DIP2C, DLG5,
DLGAP3, DNAAF9, DNAJC13, DNAJC3, DNAJC8, DNPEP, DOC2A, DOK7, DOP1A, DOP1B, DPH6, DPP9, DPYD, DSCAM, DSPP, DSTN, DSTYK, DUSP4, E2F5, ECE1, ECPAS, EEF1D, EGR3, EIF4A1, ELAPOR1,
ELOVL2, ELOVL7, ELP2, EPN2, EPRS1, ERBB3, ERBB4, ERC2, ERCC1, ERMP1, ERRFI1, ESR1, ESRP1, ESYT2, EYA2, EZR, FAM133B, FAM174B, FAM20B, FANCC, FARS2, FCHSD2, FERMT2, FGF13, FHIT,
FLNA, FLNB, FOXA1, FOXK2, FOXP1, FRA10AC1, FREM2, FTL, FUS, FUT8, FZD6, FZR1, GALNT11, GALNT6, GAN, GANAB, GDI2, GGA2, GK5, GLG1, GLMN, GM2A, GNB5, GNGT1, GPATCH2,
GPC6, GPD2, GPHN, GPR157, GPRC5A, H2AZ2, HACD2, HEATR6, HELZ, HIF1A, HIVEP1, HM13, HNRNPC, HSPA4, ICE2, IER2, IER3, IFI6, IGSF3, IL13RA1, IMMP1L, IMMP2L, INPP4B, INTS1, INVS,
IQCB1, IQCN, IQGAP1, IRS1, ISG20, ITGB4, ITGB5, ITPK1, JAK1, JMJD1C, JUP, KAT6B, KATNA1, KCMF1, KDELR1, KLF6, KPNA4, KRIT1, KRTAP11-1, KYNU, LAMP1, LARGE1, LARP1, LDLR, LEO1,
LGALS12, LITAF, LNPEP, LOC102724023, LONRF2, LRP1B, LRP5, LRP8, LRRFIP1, LSM3, LYPLAL1, MAP2K4, MAP3K14, MAP4, MAPKAPK2, MAPRE1, MARCHF6, MARK3, MAST4, MBOAT1, MBOAT7, MDGA2, MDM2, MED13L, METTL8,
MICU1, MIDEAS, MINDY2, MKLN1, MLPH, MON2, MORF4L2, MPHOSPH9, MPP3, MPZL3, MSI2, MTR, MTREX, MUSK, MYADM, MYH9, MYOF, MZT2B, N4BP3, NAV1, NCAM2, NCKAP5, NCOA3, NDUFB10, NDUFV3,
NECTIN2, NEDD9, NEO1, NFATC2IP, NFX1, NOTCH3, NPLOC4, NQO1, NR2F2, NR4A2, NRCAM, NRIP1, NRP1, NSD1, NTN1, NUCB1, OGA, OSBP2, P4HB, PABPC4, PALB2, PAN3, PARD3, PARD6B, PATJ,
PAXBP1, PDCD4, PER2, PFN1, PGAP1, PGCKA1, PIK3C2A, PIP5K1A, PKIG, PLAT, PLCB1, PLEC, PLXNB2, PNKP, PNPT1, PODNL1, PODXL, POGZ, POLR1B, PPFIA1, PPM1D, PPP1R12A, PPP1R2, PPP3CA, PPP4R3A,
PPP5C, PPP6C, PRDM2, PRICKLE2, PRIM2, PRKX, PROSER2, PRPF4, PRR12, PRRC2C, PSD4, PSMA7, PSMB5, PTK2, PTPN11, PTPRA, PUS7, QPCTL, QRICH1, R3HDM1, RAB11FIP1, RABGAP1, RANBP17, RBL1, RBM6,
RCC1L, REEP3, RERG, RET, RETREG3, RGS6, RHEB, RHOA, RHPN2, RNASE1, RNASE3, RNASEH2A, RNF130, RNF138, RNF149, RPL15, RPL18, RPL23, RPL23A, RPL28, RPLP1, RPS15, RPS17, RPS18, RPS24,
RPS3, RPS9, RUFY2, SCAF4, SCAMP2, SCARB1, SCCPDH, SCUBE2, SDCCAG8, SDK1, SEC24D, SEC61A1, SECISBP2, SELENOI, SEMA4B, SERINC5, SERPINA3, SETD1B, SFMBT2, SFTPA2, SFXN2, SGCG, SGMS1, SH3BP5, SIDT1,
SINHCAF, SIRT1, SLAIN2, SLC13A3, SLC19A2, SLC2A10, SLC30A5, SLC30A9, SLC35E3, SLC39A6, SLC44A2, SLC6A14, SLC7A2, SLC7A5, SLC7A6, SMC6, SMG6, SMURF1, SMYD3, SNX14, SNX29, SNX6, SOS1, SPG11, SPIDR,
SPTBN2, SPTSSB, SREK1, SRGAP1, SSH2, ST3GAL1, ST8SIA4, STC1, STPG2, TANK, TAOK3, TAPBP, TBC1D5, TBC1D8, TCOF1, THOC2, THSD4, TIMP3, TM9SF4, TMBIM4, TMBIM6, TMCC1, TMED10, TMEM120B, TMEM150C,
TMEM192, TMEM238, TMEM260, TMEM87A, TNPO3, TNRC18, TOB1, TOB2, TPD52, TPM1, TPM4, TPRA1, TRA2A, TRAPPC9, TRIM37, TRIM56, TRIP11, TSPAN12, TTC28, TUFT1, UBA52, UBE2H, UGDH, USP48, UTP18,
VCL, VMP1, VPS13A, VPS13C, VPS45, VTI1A, WDFY3, WDR59, WDR7, WDSUB1, WEE1, XPO6, XPR1, XRCC4, YWHAZ, ZC3H4, ZDHHC3, ZHX1, ZKSCAN1, ZMYM4, ZMYM5, ZNF331, ZNF644, ZNRF3, ZRANB3

Down-regulated or lower (497):
NPNT, EHBP1, COMMD10, STXBP1, USP32, EEF2, PARD3B, RAD18, KIF2A, TFF1, PUM2, CCT3, MYH10, SIPA1L3, KTN1, NT5C2, KIAA0586, RPL29, NRG3, RAD21, AK1, ATP6V1C1, EIF5AL1, ACTR2, ASF1B,
GAPVD1, HECTD4, GPSM2, ATXN2, TFF3, NCOA2, CAMK2G, REST, MYO5A, MARCHF9, ATF7IP, DCAKD, PCNT, ARID1A, PRKAG2, MARK2, DLG1, BBX, SSBP1, MTCL2, NCBP3, BCL2, AP3B1, KNL1, KANSL1,
RPS12, ATOSA, NIN, CCNF, PRR11, PKN2, SHANK2, HMGB1, ZNF33A, NOS1AP, UBL3, GRB2, RPLP2, EDC3, PMEPA1, GREB1, RSF1, TRIM66, ENAH, ALCAM, FHIP2A, AUTS2, ZNF292, ADNP, G2E3,
AP3D1, NFIB, MKI67, RPL11, MYO1B, EXT1, DNAJC5, TLK2, CALM2, MCM4, HNRNPUL1, ELF2, POM121C, BRD3, RB1CC1, KDM1A, RTN4, PCED1B, MAP3K20, TCF7L2, RPL26, USP37, PKM, ABCA5, DHX9,
SLC38A1, NSMCE2, GPATCH8, PTEN, MB21D2, IGFBP5, SEC23A, CACUL1, ELOF1, GPBP1, MRTFA, ADIPOR2, YWHAE, TBL1X, HUWE1, LGALS3, TCF12, RPS6KA5, GOLGB1, JPT1, UBA1, ZDHHC20, MRTFB, SIK3, GSK3B,
AP2S1, CHD6, MAP4K5, RPL14, LMBR1, MRPL13, HID1, BRCC3, RPS6, PPIL3, KIAA1958, PFKL, CTNNB1, PBX3, SLC24A3, FAF2, PSME1, GFRA1, CALCR, FAU, MCM7, SQLE, ZZEF1, RMND5B, MPP2,
ATF7IP2, RPL7, ZMYM2, TAOK1, CCT2, MDM4, ANXA7, NFAT5, RPL34, RPS19, CPLANE1, BPTF, HNRNPU, SIN3A, WWOX, HSPB1, RSRC2, PPP2R5E, CSDE1, ATP2B1, SUPT16H, EIF3I, MED13, PDE8A, FBXL17,
BAZ1A, RUFY1, BMPR2, CCNI, CSNK2A2, SPIRE1, TUBB4B, WWC3, ATAD2, STXBP5, DCPH1, CLDN7, BRAF, ZNF91, NUP153, MACROH2A2, BASP1, YBX1, CENPB, BAZ2B, HERC4, ZNF609, PDZRN3, EIF2AK1, PISD,
UBC, PHTF2, UBXN4, WBP11, CORO1B, BLM, EVL, VPS26A, UBN2, ARID3A, ZNHIT1, TRIM24, IGF1R, DDX5, RSL1D1, FBP1, MBTD1, TMEM64, FANCI, SASH1, MAN2A1, ILF3, PRKDC, PACS1, CREBBP,
CUL1, EIF3E, ARMH4, KRT19, POLA2, LDLRAD4, PREX1, SIPA1L1, EMC10, PACS2, MACROD1, GALC, PCNX1, MYL6, RMDN1, FAF1, DAAM1, HDLBP, TOP2A, HMGN1, EIF4G2, GLYR1, SLC1A5, C1QBP, LMNA,
CCAR1, YY1, CBX5, BMP7, RNGTT, CCND1, KIF3B, NOLC1, GNA12, HDGF, NSD2, SNRPB, DOCK1, ANKIB1, PPM1B, MAP3K3, CENPF, ARHGAP35, NCOR1, ZZZ3, PHLPP1, GXYLT1, PLXDC2, ELK4, ATP5MC2,
PA2G4, BRCA2, TANC2, IRF3, COMMD1, ERCC6L2, THOC7, DENR, ITPRID2, SMC4, GAPDH, DIP2A, CLTC, PTBP3, BAG3, PRKCE, TRPM7, SEMA3C, UBTD2, GPR137C, ATP5F1A, DEK, THRAP3, SUGP2, TUBA1B,
SON, TTC3, AGO2, VAV2, UTRN, ASXL1, TMED4, YWHAB, LARP4B, TBC1D32, PPIB, SCD5, AKAP9, ASAP1, ZFHX3, PCSK6, SFPQ, SLF2, GRHL2, EZH2, ARHGAP24, PUM1, SNTB2, ARID4A, TPBG,
MAN1A2, TMX1, ARFIP1, OFD1, DENND4C, CPA6, CTPS2, DYRK1A, MCU, BRWD1, TM7SF3, NPAS3, NBAS, EAPP, APP, TPR, BLTP1, UIMC1, CAPN7, SNX13, SETD5, TM7SF2, NOL3, PLK2, NCOA1,
CFAP97D1, APBB2, TENM3, TRAF3, BRD2, CDC42BPA, AGPAT3, USP9X, NUCKS1, PRC1, SSBP2, HSP90AA1, SERF2, WDHD1, PAFAH1B1, SLC31A1, IP6K2, DCAF6, KMT5B, SET, VPS13B, SSR4, ERGIC2, RPL6, CTNNA3,
RPL37, DCDC2, AKAP11, TBL1XR1, PTPRF, SUPT5H, FDPS, PRPF40A, HERC2, GTF3C1, SLTM, ITFG1, BCL9L, FRYL, PEAK1, HDAC2, MALRD1, ABCA3, SYNE2, NCAPD2, UBR3, CYRIB, MACF1, DGKH, TMSB10,
ARHGAP11B, RTN3, HIPK1, DIAPH2, ZC3H14, PCMT1, ZBTB7A, TNK2, VCP, RDX, PTGES2, TNRC6B, TRIP12, PRRC2B, RPL4, LYPLA1, XPO5, PPDPF, MAN1A1, NR3C1, SEC31A, LYPD6B, CCDC125, APOLD1, ZBTB10,
APEX1, COPE, UBE2M, ZNF217, SACK1B, PROC, STAT1, LRPAP1, DMXL1, GOLGA2, TPT1, PGR, PITPNC1, SCAI, HLTF, NXNL2, GLUL, RAB10, CBX3, TUBB, EXOC2, MYCBP2, PKIB, WWC2, TPX2,
SPNS1, EPS15, MPRIP, ARHGEF12, DENND4A, UCP2, MAP3K1, TLN1, MRPS34, TIAM2, EXOC6B, HMCN1, ARID1B, UBE2J2, PPIG, ROCK1, TOM1L2, SESTD1, TNKS2, USP8, KIF11, KIF14, SERBP1, IVD, HS6ST3,
RAB5A, LLGL2, CDKAL1, HMGCS1, SART1, HSPA5, RAPGEF1, KRT8, PEBP1, ZCCHC14, RPL38, KIF18B, SETX, TET2, TRIO, SHROOM2, ZNF148, TBC1D9, KRT18, PTP4A2, LUZP1, LSM14A

Set: MCF7 SIRTINOL 10UM 24H
